CPC003 HCC515 6H-flumethasone-10.0
Homo sapiens, Enrichr library LINCS L1000 Chem Pert

Set type: genes differentially expressed after treatment with a drug or compound
Resource: https://clue.io/

Up-regulated or higher (62):
- ACO2 (aconitase 2)
- ADAMTS7 (ADAM metallopeptidase with thrombospondin type 1 motif 7)
- ADRA2B (adrenoceptor alpha 2B)
- AGO2 (argonaute RISC catalytic component 2)
- AMDHD2 (amidohydrolase domain containing 2)
- APBA1 (amyloid beta precursor protein binding family A member 1)
- ARFIP1 (ARF interacting protein 1)
- ARID4B (AT-rich interaction domain 4B)
- ARID5B (AT-rich interaction domain 5B)
- ASMTL-AS1 (ASMTL antisense RNA 1)
- ATF4 (activating transcription factor 4)
- AURKA (aurora kinase A)
- BTBD2 (BTB domain containing 2)
- C11orf71 (chromosome 11 open reading frame 71)
- C14orf93 (chromosome 14 open reading frame 93)
- CACNG4 (calcium voltage-gated channel auxiliary subunit gamma 4)
- CACNG5 (calcium voltage-gated channel auxiliary subunit gamma 5)
- CCDC40 (coiled-coil domain 40 molecular ruler complex subunit)
- CCDC59 (coiled-coil domain containing 59)
- CCHCR1 (coiled-coil alpha-helical rod protein 1)
- CCNB2 (cyclin B2)
- CCNH (cyclin H)
- CNPY3 (canopy FGF signaling regulator 3)
- COPZ2 (coat protein complex I subunit zeta 2)
- CTSE (cathepsin E)
- CYP1A2 (cytochrome P450 family 1 subfamily A member 2)
- CYTH1 (cytohesin 1)
- EDA2R (ectodysplasin A2 receptor)
- EIF5B (eukaryotic translation initiation factor 5B)
- EPS15 (epidermal growth factor receptor pathway substrate 15)
- ERG (ETS transcription factor ERG)
- FRZB (frizzled related protein)
- GTF2H2B (general transcription factor IIH subunit 2B (pseudogene))
- HBB (hemoglobin subunit beta)
- HS3ST3A1 (heparan sulfate-glucosamine 3-sulfotransferase 3A1)
- IFRD2 (interferon related developmental regulator 2)
- IFT81 (intraflagellar transport 81)
- IL16 (interleukin 16)
- INVS (inversin)
- ITGA5 (integrin subunit alpha 5)
- ITGA6 (integrin subunit alpha 6)
- LGI1 (leucine rich glioma inactivated 1)
- MAP7D1 (MAP7 domain containing 1)
- NPEPL1 (aminopeptidase like 1)
- NPHP4 (nephrocystin 4)
- NPRL3 (NPR3 like, GATOR1 complex subunit)
- PCM1 (pericentriolar material 1)
- PDGFA (platelet derived growth factor subunit A)
- PKLR (pyruvate kinase L/R)
- PRCP (prolylcarboxypeptidase)
- REEP4 (receptor accessory protein 4)
- RNF34 (ring finger protein 34)
- RREB1 (ras responsive element binding protein 1)
- SMNDC1 (survival motor neuron domain containing 1)
- SOS2 (SOS Ras/Rho guanine nucleotide exchange factor 2)
- SOX11 (SRY-box transcription factor 11)
- TRIM13 (tripartite motif containing 13)
- TRPM3 (transient receptor potential cation channel subfamily M member 3)
- WIPF2 (WAS/WASL interacting protein family member 2)
- ZNF821 (zinc finger protein 821)
- ZNF862 (zinc finger protein 862)
- ZWINT (ZW10 interacting kinetochore protein)

Down-regulated or lower (37):
ADAM18, ADK, ALDH1A2, AMACR, ARHGAP25, ATAD2, BCLAF1, BHLHE40, CARMIL1, CCHCR1, CHD5, CLDN7, CRTC3, CTDSP1, DBH, DHRS9, DNPH1, DOCK6, ERLIN1, FAM149B1, FERMT2, GAS2, GPRASP3, KNOP1, LMX1B,
LYRM1, MELK, MOCS2, NRG1, NTRK2, PPIB, PRAME, SLC66A2, SPAG7, SYK, SZRD1, TFAP2A
